Set: Ethisterone-1500 mg/kg in CMC-Rat-Liver-1d
Species: Rattus norvegicus
Database: Enrichr library DrugMatrix
Set type: genes differentially expressed in rat or human cells and tissues after a compound
Resource: https://ntp.niehs.nih.gov/drugmatrix/

Up-regulated or higher (311):
Ppie, Rbm39, Txndc15, Rexo2, Ppp4r3a, Eif2s3, Cstb, Ndufv2, Kat2b, Cyp1a2, Usp3, Slc10a1, Ftcd, Srsf5, Rpl10a, Dram2, Baat, Enpep, Selenoh, Mdfic, Ybx3, Enpp2, Amacr, Lage3, Hsd17b6,
Tbce, Rps6, Pfkfb1, Abcb6, Tspan12, Rida, Mrpl32, Rpsa, Tmem53, Tmem205, Serpina3m, Trappc6a, Cavin3, Mrpl16, Marf1, Nr0b2, Bltp1, Akr1a1, Pgam1, Emc3, Apoc1, Tbca, Ppa1, Spp2, Psme1,
Jtb, Insig2, Serpina11, Tmt1a, Nme2, Tmed7, Stx5, Rpl12, Marchf6, Bola1, Rbp1, Glrx3, Prkd3, Hmga2, Htra1, Sds, Actl6a, Mdh2, SULT1C1, Eif5, Ces1e, RGD1561181, Timm23, Fuca1, Cyp2c6,
Pdcd6ip, Psmd4, Tm9sf2, Osgin1, Psmb4, Ndufb8, Pfdn5, Mrpl9, Pmpca, Klkb1, Fabp1, Atp5mc2, Kdelr2, Sult1e1, C1qa, Mrpl17, Rpl32, Ca3, Serpina10, Atp6v1f, Ltap1, Armc10, Tmpo, Psmb3, Cyp3a18,
Creld2, Chkb, Spcs3, Tpd52l2, Itpa, Mgst1, Tpsb2, Fth1, Tfam, Pccb, Hao2, Fbxo9, Cuta, Asgr1, Timm13, Ube2r2, Eif2s1, Plekhb1, Grpel1, Pnpt1, Net1, Cela1, Acads, Ca5a, Washc3,
Isca2, Ugt2b15, Akr7a3, Popdc2, Ttc19, Pef1, Wapl, Mecr, Hspb8, Sult2a1, Gclm, Slc25a3, Psme4, Mag, Grhpr, Maob, Dohh, Unc50, UGT1A6, Itm2c, Slc22a1, Psma2, Mat2b, Mrps7, Psmd12,
Ppp1cb, Hadh, Gnpnat1, Cox5a, Ldha, Cyp2e1, Nek7, Yrdc, Fcgrt, LOC685548, Mal2, Naxd, Usp33, Uso1, Pole4, Ccdc12, Lamtor4, Eif2s2, Igfbp2, Smad5, Rps20, Crb3, Aifm1, Gchfr, Nipsnap1,
Rnf139, Prdx1, Eif4a1, Acaa2, Bckdhb, Nit2, Uqcrc2, Coq3, Mgat2, Hsd17b10, Nae1, Pnrc1, Rps3a, Cpt1a, Urod, Apoa2, Azgp1, Ivd, Rmi1, Lmbrd1, Cyp2a2, Dnajc24, Rpl6, Stard10, Sdf2l1,
Cdc50a, Ephx2, Acad8, Bet1, Hadhb, Arl6ip5, Crym, Orm1, Psmc2, Adtrp, Swi5, Gnmt, Mgmt, Hspa8, Adh4, Tmem14c, Apoe, Ugdh, Akr1c14, Stau1, Psma5, Cmbl, Arl1, Snrnp27, Slco1a1,
Selenow, Ndufa3, Ndfip1, Selenof, Dnase1l3, Ces1c, Dpyd, Clec4f, Cdh17, Uqcc2, Acadvl, Abca8a, Mpc1, Mrps23, Alad, Cdo1, Asgr2, Cops4, Rack1, C9, Serp1, Rpl35a, Atp5mc1, Commd6, Nedd8,
Wdr45, Prodh2, Psmd5, Serpina3c, Kmt2b, Hsd17b2, Rpl39, Alb, Psmd13, Map2k5, Pbld1, Cbs, Rheb, Rps17, Tmem223, Rps10, Fkbp11, Copb2, Prdx4, Mrps33, Med21, Fabp7, Bsg, Cbr4, Pon1,
P4ha2, Mif, Timm10, Cdc42, Txn1, Nudt4, Psmb7, Tnfrsf9, Tmem50a, Rab11a, Inmt, Trap1, Dnajc3, Decr1, Ahcy, Cd302, Dnaja2, Nfe2l2, Hikeshi, Trappc8, Cnppd1, Mrpl53, Cyp3a23-3a1, Fmc1, Psmd6,
Adora3, Fcna, Fmo1, Snrnp25, Rps15, Derl1, Polr2g, Ctsf, Cpt2, Cmc1, Acp3

Down-regulated or lower (289):
Abcb11, Abcc6, Abi1, Acly, Acsl1, Acss2, Acta2, Adh1c, Adi1, Akr1d1, Alcam, Aldh3a2, Amfr, Ang, Apcs, Apoa1, Apoa5, Arf4, Arhgef19, As3mt, Asic3, Tat, Atp1b1, Atp5f1c, Atp5po,
Atp6ap2, Avpr1a, Babam2, Banf1, Bri3, C13h1orf115, C1galt1c1, C1qb, C1qc, C3, C4bpa, C4bpb, C5l1, Canx, Ccdc47, Ccl6, Cd74, Cebpa, CES5, Cisd1, Clp1, Clta, Cmtr1, Col4a1, Comt,
Copz1, Cox7b, Cp, Cpb2, Crot, Csad, Cxxc5, Cyb5a, Cyp2c22, Cyp51, Cyp7a1, Dab2ip, Dcxr, Ddc, Depp1, Dgat2, Dhrs3, Dhtkd1, Diaph1, Dio1, Dpys, Dstn, Dusp11, Dynll2, Ebp,
Eci3, Eef1b2, Ehd1, Esd, Etf1, Etfb, Ethe1, F10, Fads1, Fads2, Fasn, Fbxw5, Fetub, Fgb, Fgf9, Fgfr2, Furin, G6pc1, Gamt, Gbe1, Gc, Gcgr, Gck, Gda, Ghdc,
Glod5, Glul, Gsta2, Gstm1, Gsta3, Gstt3, Gys2, Haao, Herpud1, Hhex, Hibadh, Hmgn1, Hnrnpk, Hnrnpm, Hprt1, Hrg, Hsbp1, HSD3B, Hspa5, Hspe1, Icam1, Idi1, Ilk, Ip6k1, Itih3, Itih4,
Kank1, Kcna2, Khk, Klf9, Pnp, Kmo, Lamp2, Larp4b, Ldhal1, Lhpp, Lman1, LOC100125365, LOC120102456, Lsm14a, Lypla2, Macrod1, Mbl1, Mfsd2a, Mgat4b, Mpnd, Mrfap1, Mrpl15, Mrpl21, Mrpl30, Mrps16,
Mrps35, Mrps5, Msmo1, Msrb1, Mtarc1, Mtarc2, Mtch2, Mvk, Mxd4, Myadm, Myh9, Napa, Ndufa5, Ndufb11, Ndufb5, Nfib, Ninj1, Nit1, Nlgn2, Nme1, Notch2, Npc2, Nptxr, Nr1h4, Nr3c1,
Nrbp2, Nrep, Nsdhl, Nupr1, Oaf, Ola1, Os9, Osbpl9, P4hb, Pabir1, Pacc1, Pah, Pcbp1, Pck1, Pdia4, Pdk2, Pecr, Pemt, Perp, Pgap6, Pgcka1, Pgk1, Pgrmc1, Pigr, Pitpnb,
Pklr, Plbd2, Plg, Plpp3, Pmvk, Pon2, Ppp1r3c, Prph, Psmg1, Pttg1ip, Pxmp2, Pyroxd2, Rab5if, Ran, Rarres2, Rcbtb2, Rcl1, Rdh16, Reln, RGD1564906, RGD1565157, RGD1565889, Rnase4, Rnf10, Rpl10,
Rpl23, Rps19, Rps8, RT1-Da, RT1-DMb, S100a16, Sec11c, Sec23b, Selenop, Sephs2, Serpina3n, Serpind1, Serpini2, Shfl, Shmt2, Slc25a10, Slc25a25, Slc2a2, Slco2b1, Smim14, Smpd1, Snw1, Snx3, Sod1, Son,
Sparc, Srd5a1, Ssna1, Stac3, Stmn1, Stmp1, Sult1a1, Sumo3, Tcea3, Tcp1, Tfrc, Tgoln2, Thada, Timm8a1, Tln2, Tm4sf4, Tmed9, Tmem150a, Tmem183a, Tns1, Tob2, Tpt1, Tsku, Tst, Tyrobp,
Uba2, Ube2b, Ubl4a, Ugp2, Upb1, Uqcrh, Urah, Vdac2, Vdac3, Vtn, Wbp1l, Wbp2, Zfp36l1
